# CPC003 VCAP 24H-biperiden hydrochloride-10.0

Organism: Homo sapiens
Source: Enrichr library LINCS L1000 Chem Pert
Set type: genes differentially expressed after treatment with a drug or compound
Resource: https://clue.io/

Up-regulated or higher (157):
AASS, ABCC5, ADAT1, ADGRG1, ALDH1L1, ALDH3B1, ALDH4A1, ALPK1, ANXA11, AOX1, APBB2, APMAP, AQP7, ARHGAP19, ARHGAP22, ARHGEF10, ASB4, ASMTL, ASPN, ATN1, ATP2C1, ATXN10, BICD2, BRCA2, CACYBP,
CAD, CAST, CCDC25, CCKBR, CCNB2, CCND1, CD36, CDC40, CDC42EP1, CDC42EP4, CHP2, CHRM2, CLBA1, CLCNKB, COL4A3, COMMD8, CPD, CYP2C9, DGCR6L, DNMT1, DPT, EPHX2, EPS8, FKBP1A, GABBR2,
GADD45B, GFUS, GNL3L, GSAP, GTPBP8, HDGFL3, HGD, HOMER2, HS3ST3A1, ICAM2, IDH3A, IER3, IFNAR1, IFT74, IGFALS, IL16, IL17RB, INO80B, INPP5B, ITGA1, ITGB1BP1, KAZN, KCNJ5, KCNK15, KCNMA1,
KCNS3, KDM4A, KERA, KIAA0509, KLHL9, KRT18, KRT31, LAP3, LAPTM4A, LGI2, LGR4, LIMCH1, LIMK2, LMO4, MACF1, MAMLD1, MDN1, MEAK7, MMP2, MPZL1, MTCL1, MVB12B, MYCBP, NPHS1, NPR1,
NRXN2, NRXN3, NUDT9, OCEL1, ORC1, OSBPL7, P2RY14, P2RY2, PIP, PPFIBP2, PPIA, PPP2R5D, PPP3R1, PPP6R1, PRKCH, PRKX, PRR16, PSG3, PSMD10, PSPH, PTMA, PTPN21, PXN, RAB3GAP1, RBCK1,
RBKS, RELB, RNF167, SERPINA6, SFRP1, SIGLEC8, SMARCC1, SNAP25, SPICE1, STK17A, STK38, SUB1, SYNRG, TAPBPL, TAX1BP1, TBC1D1, TBX10, TCF20, TCTN1, TFEB, TGFB2, TM4SF1, TM6SF1, TNFRSF11B, TOMM34,
TPI1, TRIB3, TRPM3, UGDH, ZNF10, ZNF512B, ZNF629

Down-regulated or lower (81):
DHRS2, PTPRC, ABCF3, HEBP2, CELSR3, HSBP1, AFF1, CNOT8, REX1BD, BABAM2, ZSCAN2, FAM163A, ARHGAP35, CTSD, MIIP, CSTF1, LOC220594, FGA, CASP10, YJU2, SPP1, APOA1, PRB1, DPT, ARPP19,
SBSPON, GM2A, WIPI1, POLD4, IGFBP1, CASP2, ESS2, CAPRIN2, CFLAR, AKR1C1, HFE, NCAPD2, ZSWIM1, ZWILCH, IFI44L, CAV2, HTR3B, PUM2, BTC, PRKACA, DAXX, TBP, B9D2, CNOT3, GOLGB1,
DICER1, COL8A1, ASMT, PRDM16, CACNB1, COL18A1, EVA1B, PLEKHJ1, CYB5R4, NIBAN1, RETREG2, CACNA1A, RNH1, CAV1, HROB, SMC3, EPHA7, HOXD10, ZSCAN18, UBE3C, ANXA11, ATF7IP, TIMELESS, EXT2, BCAT1,
SLC35F6, ZSCAN5A, COL11A2, ETV6, ADAR, ZWINT
